Gene list: LJP005 BT20 24H-dovitinib-10
Species: Homo sapiens
Database: Enrichr library LINCS L1000 Chem Pert
Set type: genes differentially expressed after treatment with a drug or compound
Resource: https://clue.io/

Up-regulated or higher (30):
GDF15, TMEM259, RAP1GAP, CCL20, REG1A, CALB1, DNAJC12, TM7SF2, ABHD4, TPP1, MMP10, SPRY1, ANKRD10, LSP1, HMOX1, BCL6, ATP6V1D, FGFR3, ZNF451, BLNK, LAT2, EVL, GPNMB, RASSF2, RAMP1,
WT1, ENO2, RRAGD, ACKR3, XIST

Down-regulated or lower (34):
- KRT5 (keratin 5)
- JCHAIN (joining chain of multimeric IgA and IgM)
- KRT14 (keratin 14)
- FOSL1 (FOS like 1, AP-1 transcription factor subunit)
- NETO2 (neuropilin and tolloid like 2)
- ELF5 (E74 like ETS transcription factor 5)
- FABP5 (fatty acid binding protein 5)
- CSTA (cystatin A)
- ELANE (elastase, neutrophil expressed)
- STEAP3 (STEAP3 metalloreductase)
- NTRK2 (neurotrophic receptor tyrosine kinase 2)
- WWTR1 (WW domain containing transcription regulator 1)
- CD24 (CD24 molecule)
- KIF20A (kinesin family member 20A)
- CCNF (cyclin F)
- APOBEC3B (apolipoprotein B mRNA editing enzyme catalytic subunit 3B)
- PLK1 (polo like kinase 1)
- FN1 (fibronectin 1)
- ITM2A (integral membrane protein 2A)
- S100A6 (S100 calcium binding protein A6)
- TSPYL5 (TSPY like 5)
- ITGA6 (integrin subunit alpha 6)
- CCNA2 (cyclin A2)
- CDC20 (cell division cycle 20)
- NID2 (nidogen 2)
- LY75 (lymphocyte antigen 75)
- SPARC (secreted protein acidic and cysteine rich)
- FXYD5 (FXYD domain containing ion transport regulator 5)
- PTMA (prothymosin alpha)
- ANXA1 (annexin A1)
- ANXA3 (annexin A3)
- SFN (stratifin)
- RARRES1 (retinoic acid receptor responder 1)
- S100P (S100 calcium binding protein P)
